Gene list: RB1 KD human GSE50532 sample 681
Species: Homo sapiens
Database: Enrichr library Gene Perturbations from GEO
Study: GSE50532
Set type: genes differentially expressed after knockdown, knockout, mutation or overexpression of the named gene
Resource: http://www.ncbi.nlm.nih.gov/geo/

Up-regulated or higher (402):
ABCD3, ABLIM1, ACADL, ACKR3, AKAP5, AKAP9, ALOX5, AMPH, AMY2B, ANK2, ANKRD26, ANKRD26P1, ANO2, ANXA3, ANXA4, ANXA8, AOPEP, APC, APOBEC3C, ARHGAP28, ARHGAP42, ARID4A, ARID4B, ARL15, ARRDC3,
ASPM, ASS1, ATF2, ATL1, ATM, ATOSA, BAZ2B, BDH2, BLTP1, BLVRB, BMP4, BMP5, BRMS1L, BTBD8, C14orf93, CACNA2D1, CALHM5, CAPSL, CAV2, CCDC110, CCDC171, CCDC62, CCDC88A, CCNG1, CCNG2,
CCP110, CD109, CD33, CD70, CDH10, CDH8, CENPA, CENPC, CENPE, CENPF, CEP112, CEP126, CEP135, CEP152, CEP170P1, CEP350, CEP70, CETN3, CFAP300, CHM, CIART, CKAP2, CKAP2L, CLGN, CMKLR2,
COL5A2, CPLANE1, CREBRF, CRISPLD1, CSF2RA, CSTA, CUL4B, CXADR, CYFIP2, CYP24A1, DBF4, DBP, DDAH2, DDR2, DEPDC1, DLGAP5, DMXL1, DMXL2, DNAJB4, DOCK11, DRC11, DST, DTWD1, DTX2, DUSP10,
DYNC2H1, DYNC2LI1, EDIL3, EEA1, EFCAB7, EHHADH, ELAPOR2, EMC2, EPCAM, EPOR, ERCC5, F2R, FAM169A, FAM184A, FBN1, FDXR, FER, FKTN, FLJ16171, FPGT-TNNI3K, FRYL, G2E3, GABARAPL1, GAL3ST4, GALM,
GALNT5, GASK1B, GCC2, GK, GLCCI1, GOLGA4, GOLGB1, GPR162, GRAMD1C, GSKIP, GUCY1A2, GULP1, HAUS1, HERC3, HLTF, HMCN1, HMMR, HSDL2, HTR2A, HYLS1, IDH1, IFIT1, IFT25, IFT80, IFT81,
INPP4B, INSIG2, ITGB8, JAKMIP2, JHY, JMJD1C, KIAA1217, KIF14, KIF18A, KIF20B, KITLG, KLHDC1, KLHL13, KLHL4, KNL1, KTN1, LBH, LGR4, LGR5, LHX9, LIG4, LILRA2, LIN7A, LINC00917, LMBRD2,
LMO4, LRBA, LRCH2, LRMDA, LRRC40, LRRC49, LRRCC1, LRRK2, LRRN1, LYPD6, LYPLAL1, LYRM9, LYSMD3, MAMDC2, MANEA, MAP1A, MATN2, MBNL2, MGAT4A, MINDY2, MIR2110, MIR30A, MIS18BP1, MLLT11, MLLT3,
MMP14, MND1, MNS1, MOSPD2, MPP7, MR1, MT1F, MXD1, MYLK, MYO3A, N4BP2, NAALAD2, NBEAL1, NDC80, NDUFA5, NEK7, NEXN, NIPBL, NLGN1, NMI, NMRK1, NREP, NRXN3, NSRP1, NUCB2,
NUF2, NUPR1, NXPE2, NYNRIN, ODF2L, OFD1, OLR1, OR4N3P, ORC3, PAIP2B, PAK3, PARP9, PCDHA10, PCDHB10, PCDHB5, PCM1, PDCD4, PDE5A, PDLIM1, PER2, PER3, PGAP1, PGM5, PHF3, PHIP,
PIBF1, PIEZO2, PIK3C2A, PLA2G4A, PLAC1, PLAC8, PLCE1, PLD1, PLEKHA3, PLEKHA7, PLS1, PLS3, PNPLA8, POLK, POT1, PPME1, PRADC1, PRKG1, PSTPIP2, PTGFR, PTPN13, PWWP3B, RAD50, RALGPS2, RANBP2,
RASA4, RB1CC1, RBMS3, RBMY2EP, RDH10, RERG, RESF1, REV3L, RFX5, RHOBTB1, RICTOR, RMI1, RNU4-2, RNU5B-1, ROCK2, RP2, RSF1, RTKN2, SBSPON, SCAF11, SCAPER, SEMA3D, SEMA3E, SENP7, SERPINB5,
SESN3, SETX, SGO2, SHOC1, SKIC3, SLC17A5, SLC1A3, SLC27A2, SLC2A12, SLC30A2, SLC7A11, SLC7A7, SLCO1B7, SMC2, SMC3, SMC6, SMIM14, SNORD116-21, STAG2, STK31, SUCLA2, SUOX, SYNC, SYNE2, SYTL2,
TAFA2, TANK, TAX1BP1, TBC1D15, TBC1D23, TBC1D32, TBC1D5, TBC1D8B, TBX22, TCEAL9, TCP11L2, TENM3, TEX9, TGIF1, TLCD4, TLR4, TM7SF3, TMEM117, TMEM229A, TMF1, TMSB4X, TMSB4XP6, TMTC3, TNS3, TOP2A,
TPR, TRIB2, TRIM16, TRIM16L, TRIM2, TRIM23, TRIM29, TRIM59, TRIP11, TRPC1, TTC14, TTC33, TTC39A, TTC39B, TTK, TTLL7, UACA, UCP2, UGP2, UTRN, VAMP8, VAV1, VPS13A, VPS13C, VPS26A,
VPS50, WASHC3, WASHC4, WDR17, XRN1, YPEL2, ZBTB20, ZBTB41, ZC2HC1A, ZDBF2, ZEB1, ZFYVE16, ZMYM1, ZNF214, ZNF221, ZNF292, ZNF404, ZNF480, ZNF487, ZNF638, ZNF654, ZNF711, ZNF721, ZNF75D, ZNF780B,
ZNF83, ZSCAN31

Down-regulated or lower (198):
ADAMTS6, ADCY10P1, ADGRG1, ADGRL4, ANKRD13A, ANTXR2, APOBEC2, BCL2A1, BEND3, CCL2, CCL20, CCN2, CCNA1, CD44, CD82, CDCA7, CFAP144P1, CHRNA9, COL4A1, COL6A3, CORO2B, CST1, CTPS1, CYP2F1, DAW1,
DCLK1, DGCR8, DGKI, DHX34, DNMBP, DOC2B, DPPA3P2, DTL, EMP1, EPG5, EREG, ERVFC1-1, ESM1, FAR2P1, FGF5, FLJ33544, FLNC, FOXD1, GAS5, GFPT2, GFRA2, GPAT3, GPR52, H2AC4, H2BC14,
H2BC4, H2BC7, HBEGF, HIPK4, HP, IGHM, IGKV3-20, IL2RB, ITGA2, ITGA6, ITPRIP, JAG1, KIAA1549L, KRT34, KRT6B, KRT6C, KRT75, KRTAP2-3, LAMB3, LAMC2, LILRA3, LINC00999, LOC100129449, LOC100133299, LOC101928673,
LOC643659, LOC727924, LOC79160, LPXN, LY6G5B, LYN, LYPLA1, MARS2, MIR29A, MIR516B2, MLXIP, MOK, MRTO4, MS4A15, NAT10, NFATC2, NLRP10, NLRP3, NOL6, NOLC1, NPAS2, NRG3, ODAPH, OR2A5, OR2S2,
OR2T8, OR4F29, OR4M2, OR6C75, PAX8-AS1, PCDH7, PCDHB8, PDLIM4, PLAT, PLEK2, PMM2, POTEF, PPRC1, PRAMEF5, PRNP, PRSS40A, PRSS50, PTDSS1, PTHLH, PTPN7, PTX3, RAC2, RB1, RGS4, RNF138,
ROCK1P1, RRP12, S100A16, SCARNA11, SCG5, SDC4, SEMA7A, SERPINA1, SERPINA13P, SERPINE1, SF1, SLC20A1, SLC35F2, SLCO2A1, SMAGP, SNHG12, SNHG17, SNORA24, SNORA37, SNORA3B, SNORA44, SNORA61, SNORA64, SNORA74A, SNORA9,
SNORD105, SNORD116-6, SNORD12C, SNORD14E, SNORD15A, SNORD25, SNORD26, SNORD27, SNORD29, SNORD30, SNORD34, SNORD42B, SNORD45A, SNORD49A, SNORD4A, SNORD50A, SNORD52, SNORD56B, SNORD58A, SNORD74, SNORD75, SNORD76, SNORD78, SNORD80, SP6,
SPHK1, SPINK4, SPOCD1, SRRM2, SUPT20HL2, SURF1, SYP, TGFBR2, TGM2, THBS1, TIMM8A, TMEM154, TNC, TNFRSF21, TRIML2, TRMT61A, UBASH3B, VESTAR, VGLL3, WDR4, ZBTB42, ZNF503-AS2, ZNF595
